Organism: Rattus norvegicus
Source: Enrichr library DrugMatrix
Set type: genes differentially expressed in rat or human cells and tissues after a compound
Resource: https://ntp.niehs.nih.gov/drugmatrix/

Up-regulated or higher (340):
Aadat Abcc1 Acads Acp5 Acss2 Acta2 Agpat1 Akap17a Akr1a1 Akr1b1 Amfr Ankrd13a Ankrd13c Anpep Anxa1 Anxa5 Arl2bp Aspa Aspg Atp1b1 Atp2b1 Atp5f1a Atp5mc1 Atp5mf Atp5pb
Atp5po Atp6ap2 Atraid Bckdhb Bckdk Bex3 Bola1 Btg2 Calm2 Capg Carhsp1 Cbx6 Ccdc47 Ccn2 Cdc50b Cdkn1c Cebpd Cfl1 Chchd3 Chdh Chpt1 Chst10 Churc1 Cisd3 Ckap5
Clcnka Clpx Clta Cnot10 Col18a1 Col4a1 Copz1 Coq7 Cotl1 Cox5a Cox7b Crat Crocc Cryab Csrp1 Ctsd Cx3cl1 Cxcl12 Cyb5b Cycs Cyp51 Dcxr Ddx27 Defb1 Degs1
Dek Depp1 Derl1 Dhrs11 Dnpep Dsp Dstn Dusp3 Dynll1 Echs1 Eci3 Eef1b2 Eef1g Eef2 Egf Ehd1 Eif4g2 Eif5b-ps1 Esam Etnk1 Eva1b Faap24 Fahd2a Fam20c Fam98a
Fbp1 Fbxw5 Fh Flna Fmc1 Fth1 Furin Fxyd2 Fzd5 G6pc1 Galnt2 Gbe1 Gclc Get4 Gmfg Gpx3 Grem1 Grn H1f0 Hao2 Hbs1l Hip1 Hipk2 Hk1 Hmgn1
Hnrnpm Hrc Hspa4 Hspa5 Hspe1 Ibsp Id2 Igfbp5 Immt Ip6k1 Ipmk Irak1 Irf2bpl Isyna1 Itm2c Itpa Ivns1abp Jtb Jun Kank1 Kdelr2 Klc1 Kmt5a Lamtor2 Ldha
Ldhb Lgalsl Lig4 Lmbrd1 LOC103690178 Lsm12 Ltap1 Macroh2a1 Mal2 Mdh1 Med20 Mfn2 Micos10 Mif Mmp14 Mpnd Mpst Mrpl18 Mrpl27 Msl2 Msmo1 Mtarc2 Mxd4 Myh9 Ndrg1
Ndufa3 Ndufa5 Ndufaf8 Ndufb5 Ndufb7 Ndufb8 Ndufv2 Nedd8 Nfe2l2 Nherf1 Nifk Ninj1 Nisch Nme2 Nob1 Nomo1 Npepl1 Nt5e Nudt4 Nupr1 Ola1 Oplah Os9 Osbp Osbpl9
Osgin1 Ostf1 P4hb Pacc1 Pah Papss2 Patz1 Pck1 Pcolce Pdgfa Pdia3 Pdpk1 Pgam1 Pgk1 Pi4ka Pklr Plcg1 Pmm2 Pmpca Pnrc1 Polr2f Ppfibp1 Ppp1r1a Ppp2cb Ppp2r1b
Prdx2 Prp2 Prph Psat1 Psenen Psmd2 Psmd6 Psme1 Psmg1 Psph Ptcd3 Ptpn11 Pts Qki Rab17 Rab29 Rack1 Raly Ran Rap1gap Rbbp7 Rbm10 Rbms3 RGD1561181 RGD1564906
RGD1565157 Rhcg Rheb Rmi1 Rnpep Rpl10 Rpl10a Rpl23 Rpl29 Rpl32 Rps10 Rps17 Rps3a Rps6 Rps8 Rpsa Rreb1 Rrm1 S100a4 Samm50 Sdcbp Selenop Septin4 Septin9 Sert1
Sgta Slc19a1 Slc25a10 Slc25a25 Slc25a3 Slc25a30 Slc31a2 Slc45a3 Slc4a11 Slc4a4 Slc6a12 Slc7a12 Smad5 Smpd1 Snn Snrpel1 Sod1 Son Sostdc1 Sparc Spon1 Spp1 Spp2 Sptbn1 Srrm2
Stard10 Stat3 Stk38 Stmn1 Stt3b Sult1a1 Sumo3 Swi5 Tagln2 Tbc1d10a Tfrc Tgoln2 Thap4 Tle5 Tln1 Tmcc2 Tmed7 Tmed9 Tnpo3 Tpcn1 Tpt1 Trak1 Tsc22d1 Umod Uqcrc2
Uqcrh Urod Use1 Vdac3 Vdr Vrk3 Wbp1l Wdr13 Wsb2 Xpo7 Ybx1 Ybx3 Zfp219 Zfp36l1 Zmat2

Down-regulated or lower (260):
Abhd14b, Acaa2, Acadvl, Acat1, Acsm2, Actl6a, Acy1, Adi1, Adora3, Adss2, Agxt2, Akr7a3, Akt1, Aldh6a1, Ankrd37, Anp32a, Apoe, Arf4, Arpin, Atp5f1c, Atp5f1d, Atp5mc3, Banf1, Bdh2, Bkgd,
Bri3, Bsg, Bzw1, C13h1orf115, C18h18orf32, Ca2, Ca3, Calb1, Calml4, Canx, Cbr4, Cbs, Ccl6, Ccng1, Cd74, Cdc50a, Cib1, Cidea, Cisd1, Clcn1, Clk4, Clp1, Cltc, Cltrn, Cmbl,
Cmpk1, Cndp1, Cnpy3, Col4a5, Comt, Cops4, Cox14, Cox7a2l, Cpsf3, Cpt1a, Cstb, Cth, Ctsh, Ctsl, Cubn, Cyb5a, Cyp2e1, Dao, Ddc, Ddx42, Decr1, Dnaja2, Dpp4, Dpp7, Dus1l,
Dusp7, Eif4a1, Eif5, Enpep, Epcam, Ephx1, Eps8, Ethe1, Fabp4, Fasn, Fat1, Fbln5, Fmo1, Folr1, G3bp2, Galnt11, Gatm, Gc, Gclm, Gdi2, Gldc, Glod5, Glul, Glyatl2, Gnptg,
Golga4, Golga7, Gpm6a, Grhpr, Grpel1, Gsta2, Gsta3, Gstp1, Gstt3, Hadh, Hexa, Higd2a, Hikeshi, Hnrnpk, Hoga1, Hrg, Hspa8, Iah1, Id3, Igfbp3, Inmt, Kcna2, Kdm5b, Khk, Pnp,
Krt7, Lamp1, Laptm4b, Lias, LOC302085, LOC690109, Lrpap1, Lypla1, Maf, Maf1, Marchf6, Mat2b, Mcee, Mesd, Mgst1, Minpp1, Mpc1, Mrpl15, Mrpl16, Mrpl9, Mrps33, Msrb1, Myadm, Myh11, Nae1,
Nat8f3, Ncbp1, Ndfip1, Ndufb10, Ndufb11, Ndufs2, Ndufs7, Nit1, Nlgn2, Nr0b2, Nr1h4, Nudt16l1, Odc1, Olfml1, Pabir1, Papss1, Pbld1, Pccb, Pecr, Pfdn1, Pgrmc1, Phb2, Phpt1, Plac8, Plpp2,
Pnpla2, Pold4, Polr2i, Popdc2, Ppp1ca, Ppp1cc, Prdx1, Prodh2, Psma1, Psma4, Psmb4, Psmb7, Psmd13, Psmd4, Ptpro, Pttg1ip, Pxmp4, Pyroxd2, Rab11fip5, Rarres2, Rbp1, Retsat, Rhoa, Rhoc, Rin2,
Rmdn3, Rnf5, Rpl12, Rps11, Rps15, Rps19, Rraga, RT1-Da, Sar1b, Scnm1, Scoc, Sdhb, Selenbp1, Sephs2, Serf2, Slc22a12, Slc22a18, Slc25a52, Slc37a4, Slc40a1, Slc6a8, Slc7a7, Slc7a9, Smim14, Snw1,
Snx3, Snx5, Sorbs1, Srsf5, Stmp1, Sult1c2a, Dst, Taldo1, Tbca, Tceal9, Tff3, Thada, Timm8a1, Tmem11, Tmem14c, Tmem205, Tmem252, Tmem256, Tmem38a, Tmlhe, Tns1, Tomm22, Ttc1, Txn1, Txnip,
Ube2b, Ucp1, Ugdh, UGT1A6, Upb1, Usp7, Vdac2, Vps51, Yipf1, Zeb1

Gene list: Amikacin-82 mg/kg in Saline-Rat-Kidney-1d
